Organism: Homo sapiens
Source: CM4AI KOLF21J CRISPRi Gene Perturbation Atlas, Harmonizome

Up-regulated genes (246):
LIX1, GOLGA8H, KLF1, ITGA2B, ASIC4, DAND5, DSG1, CCR9, ENTPD8, CD300A, ETV1, IL12RB1, NLRC3, TMEM132E, TBC1D26, GTF2A1, ENTHD1, SSX3, TEX261, LVRN, CERKL, TEX38, SURF1, ABRA, ZMYM6,
SLC22A24, SCGB1D2, SH2D7, SPRR1B, SLIT2, DZIP3, IL31RA, SH2D6, BTN2A2, CFHR1, H2AC19, FFAR1, CLEC18C, APOC2, OR10J1, GCNT3, EMCN, DCHS2, PSMC6, PDCD1, CCDC68, RLBP1, CX3CR1, FCRL5, CEBPA,
PTGFR, PFAS, GPRC5C, FAM86B2, C1QL4, PLAT, H2BC1, PAX5, APBB1IP, ZNF350, AVPR1B, FAM178B, SLC25A44, COL6A6, FAM110D, STAC, TAPBPL, ANXA6, ISL2, MR1, DMXL2, DGLUCY, AHDC1, PRDM7, COMMD4,
FYB1, PCDHGA3, SMIM43, CHAD, UNC5B, ZC3H11C, SULT1C2, SLC46A3, CATSPERD, TSTD1, TBATA, CIBAR2, TREML1, LRRC32, TSGA10IP, MAGEA2, MAGIX, OR2D3, GFAP, NMU, RGPD4, ZPLD1, BTNL3, RAB36, STAC2,
CFAP97D1, PLPP4, CCDC159, AGAP2, KIAA1671, APLN, SLC39A2, ASIP, RDH16, NFYC, PTPRB, HAO2, MYH13, XKR3, SHC4, TMEM250, HHEX, FAM240C, VWA7, QRFP, GPAT3, LRRC53, PTGS2, FBXO40, GIPC3,
C10orf67, DUOX2, OGA, ITGAM, ZSWIM6, TGM7, MBD6, CCN5, ADGRL4, RUMY2, LORICRIN, HSPB9, FAM25C, CLEC12A, PAX6, MAGEC3, PIP, ERFE, KLF2, SPDYE9, GJB5, SIGLEC9, SLC22A7, PTGER3, GGN,
CPHXL, LPO, APOBEC3H, LTK, SLC22A10, LHFPL7, ZC3H7A, EPHB3, AIFM3, GOLGA6D, COL22A1, OPALIN, IGSF22, PCDHGB5, SLC22A9, MIP, PLA2G5, RIBC1, ECM1, ZNF267, FBXL22, SHOX, HJV, PTGER4, ZFAND4,
HKDC1, GOLGA6L7, LRRC36, PSMA8, MYH6, MPV17L2, SPATA31C2, RIIAD1, C11orf96, CYP1A2, TMEM217, RC3H2, PCDHGA7, C3orf80, UBE2L5, CFI, ENPP6, KIAA2012, CIMAP1D, THEMIS, TP53AIP1, UBE2U, DCSTAMP, FAM177B, H4C12,
PUF60, HSD3B7, MAB21L2, ATOH7, PCDHGB1, GJB1, ITM2C, ABTB1, TRPM8, NT5DC4, TCP11, ATP1A4, DNAJB13, PRSS55, PAPOLB, VN1R2, TAT, GDF9, BCO1, MEMO1, ASB4, ZNHIT3, PCDHA13, FAM199X, CLEC6A,
SFTPB, NWD1, PCDH12, CCDC13, CYP2C19, ARHGEF6, OLIG3, CEACAM5, EQTN, MAGEA4, AMY1A, C1D, NPIPA5, GSTZ1, RCL1, TMEM221, HAPLN2, RGS21, EFCAB12, RTL9, ETV7

Silenced gene: PRRT3
